Organism: Mus musculus
Source: Enrichr library TF-LOF Expression from GEO
Set type: genes differentially expressed after knockdown, knockout, mutation or overexpression of the named gene
Resource: http://www.ncbi.nlm.nih.gov/geo/

Up-regulated or higher (2762):
Cltc Cachd1 Fn3k 4930503L19Rik Cep57l1 Cyrib Ptges3 Hdac2 Eda Stt3a Txnl4b H2ac25 Samd4 Inafm1 Ahctf1 Lipi Sntb2 Rrm2b ADSS Sesn3 Slc12a3 Elovl1 AU014972 Tia1 Gp1bb
Npepl1 Yod1 4933411D12Rik Tpp2 Hspa13 Enpp4 Topbp1 Kcnn1 Espl1 Tatdn1 D18ERTD232E Gm12130 Sesn1 Kdm5c Tmem123 Sacs Atad3a Snrnp40 Tex10 Brd8 Sf1 C1qb Dnajc27 Cfap69 Ylpm1
Dpagt1 2610027F03Rik BC100451 Scamp4 A530058O07Rik Kpna1 Pik3r3 Nrcam Gpt2 Adat1 Eif4e Pigv Pamr1 Cbarp 1700052M09Rik H3f3a Uqcrh Fam236c Rtel1 Rfxank Aph1b Tradd Sf3b5 Rnft1 Rimbp3
Smyd1 Igsf5 Ar Nup62 Slc25a24 2700079J08Rik Nxph1 Banf2 Fam168b Ube3a Myl2 Speer1h Cep78 Sucla2 Gpn1 Poldip3 Hs2st1 Syt8 Gins3 Sanbr C330006P03Rik LOC319574 Zfp268 Ppfia1 Pcx
Bbln Ocrl Bmp7 Limd2 Map3k12 BC005537 Gm17753 Celsr2 LOC100504952 Hsd17b12 Gspt1 Uba2 Rbpj Wdr45 Calm3 Nol8 Zscan26 Pnliprp2 Zfp207 Phf6 Hpf1 Edem1 Slain2 Pwwp2b Klhdc2
Tnrc6b 4930578M01Rik Got1l1 Ptger3 Acadl Eif2ak1 Srgap2 Il5 Knstrn Git2 Entrep1 Smc6 Atp5mf Optn Mrpl28 Ola1 Abhd12 D19Ertd409e Edn2 Coq3 4930556A12Rik Aqp11 D230040A04Rik A330009N23Rik Chat
Nr2c2 D13Ertd666e Blmh Igbp1 Pfas Mef2d Spp1 Snord104 BC029214 Enkd1 Zfp692 S100a5 Tmem40 Tcf15 Cfap91 4930423O20Rik Cct2 Ldaf1 5033425B01Rik Cib4 Abca13 Rmi1 Ms4a15 Gm19619 Zfp862-ps
R3hdm1 Pola1 Brwd3 Ndufb2 Mrpl50 Sorbs2 Pak2 Styxl2 Cpt1a Mgp Ndufb7 Tspan33 C79256 Vps4b Chlsn Dnajc3 Tmem243 Osgepl1 Gpc4 Sh3rf3 Ddr1 Serbp1 Slc38a10 Cxcl1 Polr3b
Ell 4930445B03Rik Cep162 Ilrun Mettl16 Akap11 9530053H05Rik Tbl1xr1 Spast Bcl9l Cabyr Klhl15 Fitm1 Gm9828 Pipox Mrpl12 Fat1 Kat5 Gmppb Ccng2 BC018507 6820445E23Rik Map4k4 4931402H11Rik Phf20l1
Cntn2 Dicer1 Kl Becn1 Syce3 Hacd1 AA415398 Fam72a Mis18a Hnrnpa3 Lrrc8c Yy2 Gen1 Bag4 Loxl1 Sf3b2 Tmem141 Gatad2b BB182297 Fam76b Ndufaf8 Zfp729a Osbp Septin4 Zfand5
Stard9 Tor3a Dpp3 Eral1 Dek Srp14 Tmco5a 4930456K20Rik Kif1b Cfap251 A230061C15Rik Slc25a39 Abhd14a Adnp2 Htatsf1 Ptpn18 Dscc1 Prss50 Gatad2a Cnot8 Mfsd2b Slc12a9 D930017J03Rik F10 Yipf1
Elp1 3110021A11Rik Cyp2b10 Commd5 Senp2 Rnaseh1 Colec11 A930024E05Rik Bahcc1 Magohb Tnks2 Usp7 Pofut2 Ints2 Cldnd2 Prpf19 Pigu D3Ertd258e Pard3bos1 Psmd7 D6Ertd90e Ddx6 Mrpl15 AI506816 Pdss2
Arhgef11 Swsap1 Vma21 Ccdc87 Pde1b Fam53a Ddx10 Zfp688 Grsf1 Arf4 LOC100502705 Gm6150 C78339 Bag5 Synj1 Fbxw8 Gm5817 Fjx1 Mks1 A930004D18Rik Gtf2h2 Phf10 Gsdmcl2 9130401M01Rik Cnksr3
Alg3 Adamts9 Marchf5 Abcc10 2310015A10Rik Map2k5 Pgpep1 Atp8a1 Wwp2 Cd99l2 Cep95 Epb41l4b Sfrp4 Slc44a1 Dnajc11 Csrnp3 Usp34 B3glct Prune1 Herpud1 Zfp236 Kif2c Gm10501 Cdc34 GM20296
Tlk1 Pnpla8 Slc5a3 Ddx47 C130057M05Rik Anapc16 Sry Ubtf Lypd6 Etv6 Akt1s1 Ptprjos1 Cyp20a1 Eprs1 Zfp90 Pon2 AU019559 Ptpn9 Riox2 Gsk3a Isy1 Scaf11 Ccin Rnf166 LOC100503297
AU022554 Lrrc3 Pisd-ps1 Spn Tec Il31ra Polr3c St3gal6 Tulp4 Arf3 Smpd3 Miga1 Baz1a Khdc4 Rgl2 Katnip Atpsckmt Aoc3 Hsp90b1 Adam15 Cdca7l Prmt1 Deptor Slc43a1 Txndc9
Elp4 Tespa1 Impa2 Mims1 Col6a1 AU023386 Epm2aip1 Ddx11 Cdc50a Rere Nudt15 Mgat2 Mogat2 Miat Tex2 Snrnp48 Carnmt1 Snx27 Zfp945 Chchd3 Atp13a4 Phax Zdhhc2 Nucks1 Cog7 Mpped2
Amn1 Acer2 Atp5pb Atp6v1b2 Dipk2a Slbp Phrf1 Igsf3 Ppp1r14b Ttc19 Slc52a2 BC055324 A730071L15Rik Hbb-y Nbn Haus4 Slc35e4 Plagl1 Smyd3 Lamtor2 Ggct Prdm4 AI839979 Ckap2 Arhgap12
H13 Zfp182 Cdc73 Lonrf1 Zfx Braf Cst5 Ccnjl Hook3 Pcnt Gmeb2 Mydgf Rpusd2 4933406K04Rik Dhx30 Fam167b Enpp3 Prkcd D130017N08Rik Rmdn1 Pphln1 Itga5 Snrnp200 Ppp2r3a 5330434G04Rik
Stradb S100pbp C030040A22Rik Hnrnpc Atp5f1c Mtdh Prr18 C1qtnf12 Susd1 Ccdc88c Pkmyt1 Kdm6b Pla2g12a Susd6 Socs7 Slc9a6 RAB1 Ap3b2 Parp6 Yars2 Ccdc85b Champ1 S1pr3 Cnot11 Ddias
Med13l Dcun1d3 Trav13-5 Homer1 Mycbp2 Chchd6 Fcgr2b Noc3l Dcun1d5 Plxna2 Pdss1 Pkn2 Sinhcaf Usp28 Cks1b Trav9d-3 Gid4 Rprd1b Laptm5 Aldh7a1 Sp1 Cdc25c Scrt1 Zfp81 Ptpa
AW555355 Pno1 Pcnx1 Rag1 Ticrr Ctdspl2 Tmtc3 Rpl36a Wac Vamp3 Appbp2 Kat2b Fam168a Tmem168 Nek2 Tex261 GM20299 Rad9b Med13 Taf1 Cpne5 Rabep1 Cox11 Rsf1 Tmem248
Zfp62 Incenp Mettl13 Csdc2 Akt1 Cdip1 C79015 Wdsub1 6430537I21Rik Muc1 Kcnq2 Mief1 Pif1 Fam53b Tom1l2 Tmem91 E230032D23Rik Fbxo44 Plcg1 Cfap53 Etf1 Zfp617 Pdpr Gne Crtc3
Mast4 Art5 Mapk1ip1l Igsf8 Slc9a8 Tanc2 Gm3924 Gli3 9230109A22Rik 2700049A03Rik Nedd4l Washc3 Ppp1r3e Sprr2a2 Sema5a Pdk1 Kdm2b Vps36 Ncbp3 Polh Myl6 Usp22 Agbl3 Gm20083 D2hgdh
Ywhag 4930467D19Rik St3gal5 Vezf1 U90926 Ddx39b Trim33 Atp8b2 Ggnbp2 Taok3 Spaar Cilk1 Utp15 Msl2 Arhgef9 Pitpnm1 Pitpnc1 D14Ertd725e Cad Tsc22d1 Zfp286it Bglap2 Rtl3 Lmo2 Nt5c3b
Lhx1 CYHR1 Cacng7 Ldhal6b Decr1 Rln1 Creld2 Aamdc 1200016E24RIK Bod1l Timp2 Med14 Prpf31 Atp7a Stxbp5 Golga7b Pikfyve Col8a2 Esyt1 Tslp Prkdc Cdc42bpb Asxl2 Prepl Tmem201
Angptl2 Idh2 Kdm4a Stmn1 Stag2 4833432E10Rik Wdfy4 Dctd D11Ertd326e Pard3b Ankhd1 Cgrrf1 Rfc1 Slc19a1 AI480653 Atp1b1 Efemp2 Bmf Abi3 2610037D02Rik Lnpk Nusap1 Atf4 Cxcr4 Gm7609 Scly Btaf1
Upf3a Thoc6 Ccnd3 Hp1bp3 Fam234a Mrps26 Nop58 Ckap5 Dcaf12l1 Nagpa Rgl1 Alg8 Sephs1 Tspan13 Zmynd15 Gm7544 Cul4a Tnpo1 Lsm14b Trio Selenos Siae Ceacam11 Pard3 Atad1
Ngdn Grip2 Marchf7 Scyl1 C78516 Fip1l1 Trp53inp2 Ssx2ip Gnptab GM19420 Cacfd1 Dmwd Usp31 Plec Ap2b1 Ybx3 Ssr4 Ilkap Fam204a 1810030O07Rik Ctdp1 Uroc1 Ninj1 Cd80 A630052C17Rik
Vars1 Ints13 Ankrd17 Lrrc8d Itpkc Lpcat1 Rpl38 Irak2 Ccser2 LOC493582 Akr1c19 Mia3 Mpp3 Fermt3 Aldh18a1 Tomm20 Nelfe Dhdds Cit Cidec Zbtb8os Papola 9330151L19Rik Kras Prr12 Intu
Sharpin Dbh Adam1a Esrra Pias4 B930025B16Rik Klhl12 Nop9 Ssr1 Exosc7 4930474A20Rik Ythdf1 Rps17 Tada2a Gm9898 Cactin 2610316D01Rik Ddx17 Src Cdc27 Tbl1x Mbtps2 Tap2 Nars1 Rbm27
Srsf4 Usp15 Wapl Bcl7a Nadk2 A730054J21Rik 5830407P18Rik Scaf1 Nop16 Ndufa10 Clcnkb Ahsa2 Mrpl53 Slc25a29 Kbtbd11 Dhrs4 Farsa Mapk8ip1 Cacybp Spag7 A730056A06Rik Dram2 Maged1 Rcbtb1 Gart
4732468M13Rik Slco6c1 Rab27b Csnk2a1 Ctxn2 Lypla1 Pfkl Gm13075 Mtss1 Rassf3 Rnf40 Samm50 Pura Pih1d1 Crlf3 2610035D17Rik Ikbkg Mars1 Tcn2 Ppp1r16a Prag1 Casp14 Dnaaf5 Hps1 Fkbp1a
Uqcrc2 Xpa Zfp664 Zfp292 Ttc27 Tmem215 Spc25 Rnf227 Rbms3 Fam91a1 Ddx50 H1f10 Kif13a Runx1 Wfdc21 Skap2 Rpl7l1 AW050198 Rgs17 Psma5 Cklf Nol7 Npepps Agpat5 Rptor
Tmem191 5830445D09Rik Pdlim1 Dcaf12 6430548M08Rik Usp39 Tut4 Rnaset2a Dctn4 Dxz4 Zkscan14 Cops9 Fbxw7 Gpr65 Cenpe Spg7 Bbs4 Eif1ax Gnai2 Rsrc2 Etv5 Prelid2 Zfp78 Kdm2a Hmgb2
Gm20014 Fads1 Msantd5f10 Cnot6l Epc2 Tmed5 Eef2k Zfand3 2900060N12Rik Echs1 Ifnar1 Jph2 Cfap20 Gm12669 Aldh16a1 3100002H20Rik Vwa7 Arpc3 Shox2 Mkrn1 Pcyt1a 9830166K06Rik Dedd2 Fsbp Nhsl1
Ube2e3 Bmi1 Acap2 Pip4k2b Atp11c Trim68 Trip6 Setd3 Eme1 Prr11 Hic2 Itk Eif3h Slc25a46 Polr3g Slc2a4rg-ps Tbkbp1 Ulk2 Cd5l Mvp 2310029O18Rik Tmem229b Ube2ql1 Pex11a Pabpc1l
5830456J23Rik Nub1 4930553P13Rik Mettl5 Snhg6 Tmx2 Sarnp Rbm48 Rad51c Trmt6 Ankrd28 Dph3 Vps13d Terf2 Rpl13 Slc35b1 Depp1 Tent5c Tamalin Gprc5c Nr2c1 1600014C23Rik Dennd5b Xrn2 Fnbp1
Kctd14 Mylpf Rgs16 Atp2c1 Lima1 Ctnna3 Cab39l Gata2 E430024C06RIK Nmnat2 Map3k2 Erbin Fosl2 Ttc13 Prkch B230337E12Rik Dis3l2 Aco2 Nxpe3 Hdc Cdc42 Actr3 Brix1 Zfp952 Hs3st2
Hapstr1 Larp4b E330018D03RIK Tma7 BC020402 Ankrd40 Morn2 Insc Ears2 Pigo Rpa1 Zswim6 Kpnb1 Bnip2 Gabrg3 Zfp991 Gpnmb Rps6kc1 Slc7a6 Gm10776 Serf2 Tom1l1 Ppp1r8 Neurod2 Nt5c3
Zfp28 Ceacam15 C030034I22Rik 2810001G20Rik Akain1 Parn Zc3h7b Lman2l Man1a2 Rpap3 Cited4 Clic5 Kiz Rtl5 Psmd13 Bicd2 Ska3 Gpatch4 Fbxo28 Rasal3 Thop1 Iffo1 Stxbp5l Frmd4a Or6a2
C530047H08Rik Ilf3 Ccdc6 Brd3os Cyp19a1 Mroh2a Zfp287 Skor1 Papss2 Fads3 Alkbh5 4921525O09Rik Xrcc5 Xtbd1 Grik1 Depdc1b Fubp3 Ubxn7 Thra Gm9981 Sox21 Tigd3 Taf4b Smarcad1 Eif4a1
Zdhhc24 1500011B03Rik Irag2 Taf5 Amd1 Fbxo41 Zswim9 Anks1b Gtf2h1 Tsr3 Anapc5 Cnot2 E2f4 Fuca1 Entpd5 Pecr Gorasp2 Spcs2 Hfe Sptlc3 Ranbp3 Sgms1 5830477G23Rik BC026600 4921528I07Rik
Csnk2a2 Ccdc22 Abcc8 Oog3 Ran Hdac4 C130023C23Rik Pkn1 Kif22 Spart Mier1 Ddx49 Urb1 Dnajb2 Gas2l3 Dcp2 Rusc1 Rock2 Zc3hav1l Hnrnpdl Senp1 Rnf17 Tnrc6a Yap1 Ahi1
Trim46 Dnajc21 Ccs Thyn1 Wdr24 Emsy 9430098F02Rik Sipa1l1 Dpcd AI836003 Ghr Ppp2r5c Trmt44 Mfap3l Rab11a Slc30a3 Naaladl1 Kcnj9 Tmem169 Kcnd1 Hmgb1 Taf1d Mllt3 Plekhb2 Baz2a
Zdhhc3 Umps Rnaseh2a Lsm6 Clcn3 Uba6 Dnai1 Bfsp1 Psma6 E2f8 Ccnb1ip1 Rps7 AW011738 Mrpl11 Tbx3 9530053P14Rik Mapk14 Cdc42bpa Las1l Spire1 Spata31f1b Snrpb2 Malat1 Ccdc18 Tmem167
Fbxl12 Trmt13 Lars1 Fyco1 Rufy3 Syt11 Lime1 Mpnd Ppm1j Nkg7 2610005L07Rik Thtpa AI846148 2810028B13Rik Csf2rb2 Timm13 Abra Cldn3 Tnfrsf9 Fam174b Lnpep Qdpr E230029C05Rik Zfp958 Cntn4 Unc5a
Bri3bp BC059841 Gp2 Hsd17b7 5930427J20Rik Fam98c Kif5a Lrrcc1 D5Wsu148e AI503316 Hrh1 Aldoa D11Ertd4e Tars2 Zfp142 Prps1l3 Gm10244 Spout1 Cnot9 Prtg Gm7969 Smarca2 4933439C10Rik Shroom3 Gm3764
Ypel2 Isg20l2 Rnf168 Cdh26 Emp1 Lpp Flot2 Rhbdf2 Gtpbp2 Clec2l Ift25 Eif2s2 Snhg17 Runx3 Trarg1 Tsr2 Hmmr Gm7444 Cd28 Vldlr D3Ertd751e Ptpn1 Tsr1 Mypop 2610007B07Rik
Gm6756 Tmem108 Dusp2 Zfp866 Trim27 Ube2q1 Bltp3a 6030439D06Rik Ddx21 Psd Rev3l Gm4802 Prkca Trmu Bcap31 Herpud2 Cdk5rap1 Tiprl Supt20 Cd8a AA407782 Atp2b1 Vezt Apmap Nrxn3
Misfadt Wdr3 Gpr171 Top1mt Tkt Cln8 Abcc9 4432414F05Rik Cobll1 Card6 Nudt3 Vamp4 Dcaf11 6330590E21Rik Arr3 Nsd2 2900056L01Rik Brpf1 Clxn Rreb1 Tmem143 B3gnt9 Znhit1 0610030E20Rik Rbfox3
Rictor BC048679 Aldh2 Trip11 Clic1 GM4250 Acsl1 Gnb1 Insm2 Nup133 Bend3 Sh2b1 Akap9 Ssb Ywhaz 2610201A13Rik Ddx54 Cyp4x1 C030048H21Rik Stim2 Per2 Ipmk AI043046 Syt17 Tor1aip2
Neu1 Mef2a Washc4 Smc4 Dbnl Stard7 Rhobtb3 Sla2 Lypd2 Med1 Cbx7 Nme1 4933431C10Rik Fdft1 Slc4a7 Srr Uprt LOC100505173 1600020E01Rik Josd2 Ptar1 Ssbp4 Gm20204 Dido1 Paxip1
Ca7 Nmt1 LOC100502684 Ces5a Gm9222 Gss Qars1 Itsn1 Foxk1 Nwd1 Uvrag Zdhhc18 Slc49a4 Ppp2r2a Traf6 5830462I19Rik Plscr4 E2f7 Srsf7 A2m Tut7 Fzd3 Sfxn5 Tlr12 Spred2
Opalin Crem Patz1 Socs6 Eif2a 5330422M15Rik Cwc22 Wdr81 Gmeb1 Nos1 AU015791 D930050J11 Crebbp Obsl1 Bltp1 Snx4 Dynlt1b Safb Abl2 Huwe1 Ppp4r3b Pold1 Ldhb Aak1 Ifnar2
Gm2710 Marchf10 Shmt2 Hacl2 Iglon5 Cmc2 Slc20a2 Dap Snx13 Smyd5 Far1 Chtf18 U2surp Snx30 Chd1l Tmem63b Utp18 Tbpl1 Ap2m1 Snx25 Crispld2 Siah2 Mrap Ciz1 Zfp398
Tmcc1 Hspa5 Swi5 Arl4a Rbm39 Zswim8 Tomm70a Hykk Cysrt1 Nob1 Cdc37l1 Gulo Atp13a2 C920021L13Rik Zyg11b Sorbs1 Syt7 Tmem106b Cplx1 Col9a3 A130010C12Rik Klrk1 Notch2 Rbsn Ints6l
Gm11517 Sgf29 Stox1 Rad17 Pcca Herc1 Itfg1 Pak6 C78692 Flt1 Ndufs2 Inpp5b Smkr1-ps Rab17 Fbxo10 Ino80e Kcnj15 Fbxo21 Rapgef4 Sel1l Cers6 LOC100504423 Exoc3 Ccdc163 Atp10a
Tob1 Ttyh3 Rps10 Kank1 Asb5 Rnf11 Panx3 Inava Zmym3 Rpl34 Cd200r4 Afg2a Arhgap17 R3hcc1l Sos1 C79607 Akap6 Atad2 Odc1 Chrna6 C030004M13Rik Eif2b5 Haus6 Ier5l Zap70
Vrk2 Pgap6 Riok3 Arhgap39 Dpf3 Kdr Rps19-ps3 Mbtps1 Cntln Gm9958 Samd8 Fbxo32 Gcn1 Sfswap C76555 Ints7 Rac1 Bcl2 Ss18l1 Cacng2 AU022194 Rdx Psmb9 Adcy7 Zmiz1
Arl3 Lap3 Ccdc28b Ddhd2 Slc24a4 Thpo Ak4 Nemp2 D030002E05Rik Nit1 Yy1 Ccdc34 Trpa1 Jmy Il18bp Mrps25 Rps13-ps5 Fgfbp3 2300004M11Rik Rnf2 Dnah9 Fscn2 Kyat3 Qtrt2 Faim2
Tpgs1 Vopp1 BC065397 Krit1 Naa38 Fahd2a 4632409D06Rik Thumpd1 Scarb1 Sh3pxd2b 9130004C02Rik Dock9 D930017F01 Plxnb2 Exd2 Gle1 Phgdh LOC100861668 Smim15 Gsto1 Dhx29 Ftsj3 Eif4ebp2 Rcan2 Klhl20
Tada3 2900005I04Rik B930036G03Rik LOC171588 Amfr Gm4432 Gnb3 Acsl4 Nucleolin Cimip3 Cnih4 Zfp870 Fggy Kdm5a 4930422N03Rik 9330199C07Rik Tmem210 Alg11 Icam2 Wdr37 Slc1a1 1700021A07Rik Rgs20 Prpf40a Jarid2
Ndufb1 Rfxap Gpalpp1 Abcc5 Rras2 Fbxo3 Mtmr6 Ash1l Cryl1 Srsf3 Fbll1 Nap1l1 Atosb P4ha1 4932703K07Rik Pafah1b1 Ppm1b Arhgap28 Kif11 Stx1a Mrnip Csmd3 Gng10 Adissp Gramd4
AI315376 Fblim1 Erap1 Eaf1 Muc20 Usp6nl Lpcat2 9530036M11Rik Prkar2a Fzd7 Kctd13 Gm6211 Usp14 Gm11738 Srpk3 Timm22 Top2a Mthfr Man1b1 Ropn1l Lcmt2 Ralbp1 Iws1 Gpr174 Nip7
Rbm4b Cops6 Cdk10 Senp3 Taf9b Klhl24 Tfdp2 Praf2 Rbx1 Sorl1 Atp23 4930404F17Rik Tspan4 Ubc Ttc14 Arhgap11a Eea1 Bptf Sugp2 Zfp110 Sptlc2 Farp2 Pa2g4 Slk Cep135
1700101I19Rik Cnot3 Fam13c Leng9 Elac1 C79946 Ccdc47 Plekhm1 Arhgdia Gpat4 Otud4 AW061096 Stim1 Hspa14 Aars1 Acer3 Mfap3 Psmd11 E030016H06Rik Slc4a11 Iba57 Abhd15 Rtn4rl2 Rprd2 BC010981
Taf4 S1pr4 Zfp983 N4bp2 Morc3 Cdkn1b Nutf2-ps1 9330198N18Rik Dcaf13 Syt13 Plgrkt Zfp652 Osbpl3 2010320M18Rik Trp53bp1 Actr2 Rnf125 Lcor Hint3 Fam114a2 Atl3 Slx4 N28178 Shf Akr1c21
Spopl Pus7l Foxn3 B230205O20RIK Spns2 Slc29a4 Sbf2 Cox8b Picalm Engase Pi4k2b Apc Rabepk Rrp12 Adcy1 Gpcpd1 Sars1 Scarb2 Bms1 Zmiz2 Retnla Hmgb1l C78651 Rbm6 Serinc3
Dip2b Mcee Arcn1 Nudt19 Fnta Tmod4 Zscan12 Podn Pex6 Cdh7 4833408G04Rik Hic1 D030063E12 A930025H08Rik Zfp563 Adprh Iqgap3 Asrgl1 Tra2b Zbtb12 Mat2a Dennd6a Itpr1 Retn Leprot
Ostf1 Zcchc17 Cenatac Asb1 Parp4 Ndufs6 Tcf4 Pgd Mcm3ap Fyttd1 Cnpy2 Mex3d Czib GM19496 Sptlc1 Evi2a Tube1 Samhd1 Btc Rps28 Cdk6 Xpr1 Nup98 Fam131c Dsg2
Amer1 Twsg1 Xk Fam98b Letmd1 A630026N12Rik Mobp Atf2 Necap1 Sdad1 Eif4ebp1 Rab3gap2 6330562C20Rik Slc10a7 Prelid3b Ptchd1 Trim37 Atp11b Dot1l Atr Dnpep Tbc1d16 Pym1 Acp6 Rprml
Gpatch2 Pms1 Kcnn4 Sdf4 Tbc1d12 AI845619 Psip1 G3bp1 Acaa2 Mcm3 Zfp384 Foxo4 Atp8b3 Ntrk3 Snurf Ndfip2 Slc30a7 Bcl11a Vstm4 Dlgap5 C77949 Lig3 Nudt21 Siglecl2 Gpx4
Tpgs2 8430429K09Rik Zfpm1 Sowahb Zdhhc20 Map4k1 Sulf1 Mir425 Ndc1 Ago1 Zfp322a Hoxa5 9630013D21Rik Ppm1e Mpv17 Stpg1 Gtpbp10 Mphosph9 Lactb Dctn5 Unc80 Cc2d1b Fkrp Ldlrad4 C030023E24Rik
Togaram1 C86544 Amer3 Sav1 LOC100505208 C76614 2010001A14Rik Dysf A930005H10Rik Asap2 Prss2 Aptx Rnf13 Sdhc Psmd10 Emc3 Nono Glcci1 Usp40 4930448A20Rik Ttc7 Dph5 H2bc24 Vwa3a Efcab14
Etohd2 Hspa8 Ackr4 Upk1b Fancb Capg Gpr146 Hycc2 Arnt2 Ajm1 Gm11545 D5Ertd525e Aloxe3 Peds1 Tcf25 Gm12108 Arhgap19 Elp6 Mbd5 Def6 Cblb Pfdn4 Trak1 Golga1 Iqgap2
Arl5b 5430434F05Rik Zswim1 5430417C01RIK Gm9725 Tagap1 Sufu C230066G23Rik Cst9 Hycc1 Map6 Serpinb3a BC094435 Camk2a Hacl1 Krtap5-3 Arid4a Parl Cadps2 Xkr5 Sox1 Txndc5 Rsad1 Kcnip3 Grwd1
Osbpl8 Rsrc1 Hjurp Mbd1 Chchd7 C230035I16Rik Psmg1 Rab2b Tenm2 Tbc1d24 Ttc7b Klf5 Kalrn Dnaaf10 Rab37 Oxld1 Gal3st2 Alx3 Pgm1 Tubgcp5 Cplx2 Fam162a Smg1 AW047481 Etnk2
5430434G16Rik Fndc3a Hgd Tmem72 Ahdc1 Kat7 Plek2 Lrp12 Htr1d Oxct1 AU022252 Siral2 Col5a1 BB283564 Adk Ppat Ubtd2 Plaur Mpped1 Vil1 Gria1 Rbm5 Neurl1b LOC100040645 Prrg1
Armcx2 Uqcrq Wnt10a Mrps35 Vps52 Ifna6 Synrg AW047730 Mark4 Mtch1 Zfp36l2 Adipor2 Ercc3 C030006K11Rik Mapk8 Zfp592 Hsd3b6 Dmrta2 Fam193b Casp3 Fbxw2 Gm8479 Sema7a Sgtb Brd7
Rabif Clip1 Ubr1 Nfs1 Svip Cflar Pigm Ipo4 Mroh1 Ryk Top3b Klf3 Sel1l3 Zfp867 Pold3 4930424E08Rik Ints8 Pbk Ssu72 Knop1 Tmppe Chrna3 Rps15a Ndufb9 Fcsk
Prxl2a Spg21 Ttll3 A730059M13Rik Plxnc1 Cdk5rap2 Mtrr Tet2 Plk4 Entr1 Yars1 Mat2b Tpsg1 H2-T22 Fam3c Serpinb9 Atp1a1 Psma1 Ntaq1 Gm6788 Rap1gap2 Dtl Adgrl3 Gm13363 Tmem144
BC038331 Fastk Tlcd5 Gm10374 Bcl2l11 Cela3b Fbxo36 Gstp1 BB187676 Rbm24 Peg3 Ltbp4 Mrpl2 Krtap5-1 Atp2b4 Zfp280d Nfic Arf2 Ube2b Abhd17b Ces2b Nudt18 Fam177a2 Usp1 Zhx3
Rabgap1 Ppcs Rab44 Qtrt1 LOC100310 Nup58 Noazfp Jade2 Ubfd1 Dlk2 D2Ertd612e Bkgd Pygb Tubb5 E2f3 Akap1 Uchl3 Mbnl3 Wdr46 Arpc2 Nfkbib Tra2a Znrf2 Cdca8 Ca14
Cdc23 Metap2 Ncoa4 Slc4a9 Gm20342 Xpo7 Smarcc1 Ogg1 Golph3l Notum Mip Rpf1 Sh3bp1 Eny2 Spink2 Tmem181b-ps Abcf1 Slc12a2 Mbtd1 Nars2 Dmtn Pggt1b Aven Nln Ep400
Nfat5 Ucp2 Actr1b Glg1 Grn Zbtb22 Eif4g2 Gm5805 Dennd3 Gm11767 Cdc42se2 Ybx1 Afg3l1 Atp5f1d Kbtbd8 Rlig1 Ap1g1 Dbr1 Nup54 Uspl1 Tmod2 Rgs7bp Chmp4b Clec2i Gm1070
Arhgef10l Hmgcl Wnk1 P2rx4 Timcc Ube2d3 D030020J04Rik Gk Phf2 Krr1 Ibtk Sgo2a Abhd17a Ctsl Hsd17b4 Luc7l2 Rwdd1 Sv2b Smc3 Slc7a15 Dennd6b Aebp2 Ms4a2 Tapbpl Pdlim7
Mprip Macf1 Pim3 Nsl1 Mrgpra2a Gm20555 Rit2 Rbm14 Ccnd1 Prdm2 Mmgt1 Adamtsl4 A430088P11Rik Kmt2c Pcnx3 Ptgr3 Cpap Naa35 Nomo1 Mcm4 Vps33a Cnst Metrnl Gm614 Adgrl2
Cdk18 Znhit3 Exoc5 Pitpnb Foxl2 Ints6 Tbcb Fbxw17 Psmf1 Ppm1a Clpb Gm10129 Pomc A030001D16Rik Chpf2 Samsn1 Suz12 Birc6 Mapre2 Wdr59 Cstf2 Dcun1d1 Mafg Wasf2 Ostc
Pxmp4 Tmem213 Gpr88 Ccnb1 Sik3 Nedd4 Tdg Rcor1 Pdzd8 Cimip2a Nopchap1 B3galt5 Ehd4 Pdp1 Gla Stk17b Oprm1 Pyroxd2 Dcp1a AW987390 Prrt3 Znrf3 Vcpkmt Nabp1 Agtrap
Prokr1 Ddhd1 Fam20b BC088983 Pla2g1b Fgfr1 Hnrnpd Eif2s3x Pfpl Fastkd3 Vma22 A330102I10Rik Ercc1 Tmem132c Syt6 Grk6 Cln6 Nsd3 LOC106740 Mcm9 Slc45a4 Polr3f Pals2 Cct6a Cybrd1
Pip4k2a Polb Ythdf2 Rims3 Capzb Acat1 Ppp4r1l-ps Spag9 GM19322 Ambra1 Fnip1 Ubap1 Arl6ip1 Alg6 Clint1 Polr2b Irf2bp1 Pgs1 Ubl4b Ccdc61 Nipbl Krt4 Tmem106c Atg4c Hspa4l
Camta1 Polr1d Rpn1 Actl6a Lonp2 Znf41-ps R3hdm2 Clta Cnep1r1 C81600 Use1 Dstyk Hsd3b1 Cdc5l Gm9873 Thrap3 Pcp4 Slc7a1 Vmn2r42 Agpat3 Vsig10 Grk2 Timm50 Med10 Ino80dos
Dnhd1 Mccc2 Hnrnpab Smarcd2 Rora Pcbp1 Fzd6 Git1 9030419F21Rik Kat6a Map3k4 Srxn1 Sort1 Tm9sf2 Sbno2 Cetn1 Dvl1 Ret Cep350 Mex3b Tbc1d31 Rpl5 Fnip2 Podxl Sart1
Adora2a Ankrd12 Slc35f6 E130308A19Rik Cep76 Ncbp2 Oscp1 Ank2 Rnf170 Tmem138 Amz2 Zfp758 Il27ra Pcif1 Pgrmc2 Airn Pus10 Pitrm1 Htr5a Tff1 Tcam1 Slc35f5 Clip4 Vps39 Ankef1
Sypl1 Ddrgk1 Mrpl18 Pycr2 Zranb3 D030036P13Rik Btn1a1 Zfp426 Slco3a1 Tsfm Fxr1 Fbn1 Atcay Fbxo30 Gm9983 Dpy19l1 Mapkapk3 Vegfc Brf1 Rpa2 Fbxo45 Fgf14 Zfp444 Washc5 Uck2
Mtrex Mrps5 Dnajc2 Polr1a Polr1c Upk3b Dyrk2 Ifnab Ccdc182 Aldh9a1 Gdf9 Erp29 Sdhaf1 Urb2 Ptov1 6030458C11Rik Ehf Cdk16 Kif3a Faah Mbnl2 Zdhhc14 Pias1 Dhcr24 Mkln1
Bola1 Klra20 A230051N06Rik Ncoa2 Scpep1 Rrp7a Elmod3 Ppp1r12b Tshz2 Msi2 Cfap410 Slc25a16 C77798 Ubxn1 Ucn3 1700024P12Rik Cdk7 Klhl8 AI747448 Cebpg Got1 Tfb1m Zfp251 1700051A21Rik Snx16
Rbp7 Gm7788 Tead4 Ralgps1 Clasp2 Ywhab Ccnyl1 Skic8 Dusp12 Zfp994 Gm38457 Nt5el Ppm1l Rbm19 Pigt B3gnt7 Ubl5 Drg1 Prkaca Zbtb47 Eef1d Sin3a Eml3 Jmjd1c Appl1
Ehmt2 D9Mgi32 Clns1a Hif3a Nisch Pknox1 Psmg4 Galm Syn2 Meg3 Iars1 Gmds Psmb10 Tbca Parvb Hbp1 Dcakd 5830435N06Rik 9430087B13Rik Dynll1 Recql Fam114a1 Coq10a Mnd1 Cpsf7
Wdr89 Cstf3 Gm13889 Irak1 Jak1 Map3k10 BC062258 Gas5 Srek1ip1 Slco1b2 Ccm2 Scube1 Kremen1 Rrbp1 Cltb Ubr5 Gm17690 Mcm5 LOC664787 Nufip2 Wdr77 Clspn Slc6a2 Tecpr1 Foxf1
Chd8 AI662175 Nfya Lpin2 Sardh 1700010H22Rik Skap1 Pmepa1 AA415437 Tars1 Atxn3 Egln1 Ntrk2 Bmal1 Adamts16 Ppp4r2 Mblac1 5031425E22Rik Zfp445 Zfas1 Epb41l2 Zfp568 Slc25a44 Pcbp4 Btnl9
Rnmt Tfam Cox5b Letm2 4933412L11Rik Bltp2 Ttc9 Ptprz1 Tcf3 Zfp689 Dnal1 AU021001 Cops2 Rapgef5 Cep170 Pdap1 Arl14ep Ptprj Thoc2 Slc25a5 Kbtbd6 Gvin5 Gm12481 Gabpb1 Pik3cb
Snx29 Spdef Zfp64 Irf1 6720475M21Rik Mfn1 Ino80 1110065P20Rik Sigmar1 Ndufv2 Apaf1 Get1 Kctd21 Grb7 Eogt Rnf220 D16Ertd6e Bcl11b Nat10 Tmed2 Usp3 Phf7 H6pd Gsk3b Sde2
Ap5z1 Atxn7l2 Ptdss1 Slc22a21 9530086P17Rik Pnmt Rrs1 Top1 Slc38a5 Tfpt Gfod2 Septin11 Znhit6 Lmnb2 AA388235 Or13c7c Khsrp Fbxl4 Pdhx Ipo9 Mark2 Hira Fkbp2 Atxn1 Mycl
1810044D09Rik Ift20 2310065F04Rik Gm3081 Bora Gm4026 Camsap1 Peli2 Mthfd1l Ssr3 Sertad4b Zfp358 Lrrc2 Senp7 9230112J17Rik Neurl3 Inpp5f A130040M12Rik Wars1 Zcchc2 Garem1 Wipf3 Lrrc36 Cfap107 Kcnip1
Supt7l Gfm2 Cars1 Snhg11 Mtmr3 LOC552902 Nudcd2 R3hcc1 Cimip4 Crim1 Rnps1 LOC100505027 Exoc6b Col4a4 Fto Lhpp Prr15l Nbeal2 Hoxb9 Laptm4b Ctnnbl1 Ube2n 9030613N10Rik Zfp606 Rhbdd3
Ap1s2 Slc26a2 Snord22 Bccip LOC100045148 2210019G11Rik Far2 Cpd Zfp248 Anp32a 9430030N17Rik Lcorl Rwdd3 Mast3 Polr1f Gtf2h3 Wrnip1 Eif2s1 Shfl Kif2a Bcl7c C80406 Wdr18 2810454H06Rik Man2b1
Ccp110 Lemd1 4930439G18Rik Esf1 Tulp3 Stk38l Fam20a Snhg3 Zc2hc1c B3galnt2 Erich3 2310009B15Rik Zpbp Clcn5 Cpm Vwf Nek4 Rps20 Cfap54 Adi1 Rbm12b1 Arhgap5 Gm9895 Zfp574 Arl1
Rpl22 Gpaa1 Agps Myo18a Pou2f1 Rps6kb1 Gm4596 Zg16 Emilin2 Utp6 Mdm4 AW049021 Arhgef40 Plpp2 Riok2 Galc Emc8 Erlin2 Ttbk2 Cbfa2t3 Ccdc127 Slc25a4 Mtmr4 Odf2 Naa15
Nmd3 Myadm Micall1 Zfp451 Suco Emp2 Mir142hg

Gene list: rnf2 20805357 megakaryocytic l8057 lof mouse gpl1261 gse33659
Study: GSE33659
